Gene set: Genes Down-Regulated In HD Vs Control iPSCs After 80 D Of Differentiation GSE109534
Species: Homo sapiens
Database: Enrichr library HDSigDB Human 2021
Study: GSE109534
Set type: gene signatures collected for Huntington's disease research
Resource: https://www.hdinhd.org/

Genes (167):
ABAT, AEN, AGT, ALCAM, ALDH5A1, ALPK2, AMIGO2, ARHGAP24, ARHGAP42, ATP8B1, BRS3, BTG2, C1QL4, CACNB4, CALHM5, CAV1, CAV2, CBLN2, CCDC169-SOHLH2, CDH10, CDH8, CDKN1A, CFC1, CFC1B, CHN2,
CLEC18A, CLEC18B, CLEC18C, CMTM8, CNTNAP4, COL14A1, COL23A1, COL25A1, COL8A1, CORIN, CYP26A1, DCHS2, DDC, DGKI, DRAM1, EDA2R, EEF2KMT, EMB, ENPP2, ENTPD3, ETS1, FAM86B1, FAM86B2, FAS, FGF14,
FREM2, FRZB, FSIP2, FST, GAD1, GBX2, GFRA1, GPR137C, GRIA4, HHIP, HOTAIRM1, HOXB3, HS6ST3, HTR7, IAPP, IBSP, ILDR2, INKA2, INPP5D, INSRR, INSYN2A, IRAK1, IRX5, KCNC2, KCNH5,
KCNMA1, KDR, KITLG, LGI3, LHX6, LHX8, LIF, LRP2, LRRK2, LSAMP, MDM2, NEFL, NEGR1, NKX2-1, NKX2-8, NKX6-1, NKX6-2, NPY2R, NRP1, NTN1, NTNG1, NTRK1, NXPH1, NXPH2, OR2L13,
OSBPL3, P2RX3, PAPPA, PARP14, PARP8, PCDH15, PCDHA10, PCDHA2, PCDHA3, PCDHA6, PCDHA8, PCDHA9, PCDHB13, PCDHB5, PCDHB8, PDE8B, PEG10, PHLDA3, PKIB, PLXNC1, POSTN, PSCA, PTCHD4, PTGER3, RAB27B,
RAPGEF4, RASGRF2, RETREG1, ROBO1, RRM2B, RUBCNL, SCN1A, SCN2A, SCN3A, SCN7A, SEMA3C, SESN1, SHH, SLC22A15, SLC7A11, SLC7A2, SMIM10, SMIM10L2A, SMIM10L2B, SNX19, SOHLH2, SP5, SPON1, SPTSSB, STEAP3,
TACR1, TAPT1, TFAP2B, TIGAR, TMC5, TP53, TP53INP1, TRIM9, TSTD1, VGLL3, WFDC1, XKR4, ZIC3, ZMAT3, ZNF121, ZNF557, ZNF558
